# Trimetrexate_NCI-H596

Organism: Homo sapiens
Source: Harmonizome dataset Tahoe Therapeutics Tahoe 100M Perturbation Atlas
Set type: drug perturbation
Association: gene-drug perturbation associations by differential expression of gene following drug perturbation
Measurement: gene expression by RNA-seq

Trimetrexate perturbation in NCI-H596 cell line (Tahoe Therapeutics)

Increased expression (100):
- RUNX1 (RUNX family transcription factor 1)
- EXT1 (exostosin glycosyltransferase 1)
- ARHGAP26 (Rho GTPase activating protein 26)
- ERRFI1 (ERBB receptor feedback inhibitor 1)
- EPS8 (EGFR pathway substrate 8, signaling adaptor)
- RPS16 (ribosomal protein S16)
- EFNA5 (ephrin A5)
- SAMD4A (sterile alpha motif domain containing 4A)
- RPS12 (ribosomal protein S12)
- PTK2 (protein tyrosine kinase 2)
- PDE4D (phosphodiesterase 4D)
- TPI1 (triosephosphate isomerase 1)
- CD55 (CD55 molecule (Cromer blood group))
- HNRNPH1 (heterogeneous nuclear ribonucleoprotein H1)
- PRRC2C (proline rich coiled-coil 2C)
- VCL (vinculin)
- NAMPT (nicotinamide phosphoribosyltransferase)
- ROBO2 (roundabout guidance receptor 2)
- SMAD3 (SMAD family member 3)
- RAB7A (RAB7A, member RAS oncogene family)
- GMDS (GDP-mannose 4,6-dehydratase)
- LMO7 (LIM domain 7)
- ARIH1 (ariadne RBR E3 ubiquitin protein ligase 1)
- PRKCA (protein kinase C alpha)
- RPL5 (ribosomal protein L5)
- GBE1 (1,4-alpha-glucan branching enzyme 1)
- RPL37 (ribosomal protein L37)
- DSCAM (DS cell adhesion molecule)
- ITGA2 (integrin subunit alpha 2)
- SQSTM1 (sequestosome 1)
- TXNRD1 (thioredoxin reductase 1)
- GRB10 (growth factor receptor bound protein 10)
- ARHGEF12 (Rho guanine nucleotide exchange factor 12)
- TRIO (trio Rho guanine nucleotide exchange factor)
- HSP90AA1 (heat shock protein 90 alpha family class A member 1)
- DSPP (dentin sialophosphoprotein)
- MT2A (metallothionein 2A)
- FNDC3B (fibronectin type III domain containing 3B)
- IGF2 (insulin like growth factor 2)
- INHBA (inhibin subunit beta A)
- ROBO1 (roundabout guidance receptor 1)
- RBPJ (recombination signal binding protein for immunoglobulin kappa J region)
- GPHN (gephyrin)
- PSD3 (pleckstrin and Sec7 domain containing 3)
- AKAP13 (A-kinase anchoring protein 13)
- SEC31A (SEC31 homolog A, COPII component)
- TAX1BP1 (Tax1 binding protein 1)
- RAB6A (RAB6A, member RAS oncogene family)
- TPT1 (tumor protein, translationally-controlled 1)
- ADAM9 (ADAM metallopeptidase domain 9)
- SLC2A3 (solute carrier family 2 member 3)
- CALM1 (calmodulin 1)
- RPLP1 (ribosomal protein lateral stalk subunit P1)
- RPL37A (ribosomal protein L37a)
- ANKRD11 (ankyrin repeat domain 11)
- HNRNPC (heterogeneous nuclear ribonucleoprotein C)
- RPL12 (ribosomal protein L12)
- RAD51B (RAD51 paralog B)
- SBF2 (SET binding factor 2)
- KMT2C (lysine methyltransferase 2C)
- KTN1 (kinectin 1)
- WWTR1 (WW domain containing transcription regulator 1)
- ARHGAP32 (Rho GTPase activating protein 32)
- JMJD1C (jumonji domain containing 1C)
- IGF2BP2 (insulin like growth factor 2 mRNA binding protein 2)
- ATXN1 (ataxin 1)
- AFF4 (ALF transcription elongation factor 4)
- TMTC2 (transmembrane O-mannosyltransferase targeting cadherins 2)
- GPC6 (glypican 6)
- PITPNC1 (phosphatidylinositol transfer protein cytoplasmic 1)
- RPL35A (ribosomal protein L35a)
- RPS25 (ribosomal protein S25)
- ATP2B1 (ATPase plasma membrane Ca2+ transporting 1)
- ELL2 (elongation factor for RNA polymerase II 2)
- DOCK5 (dedicator of cytokinesis 5)
- EGFR (epidermal growth factor receptor)
- MKLN1 (muskelin 1)
- SERPINA1 (serpin family A member 1)
- ZFAND3 (zinc finger AN1-type containing 3)
- RASA3 (RAS p21 protein activator 3)
- PABPC1 (poly(A) binding protein cytoplasmic 1)
- RPS6 (ribosomal protein S6)
- PDLIM5 (PDZ and LIM domain 5)
- SPATS2L (spermatogenesis associated serine rich 2 like)
- MAP2K1 (mitogen-activated protein kinase kinase 1)
- CNOT4 (CCR4-NOT transcription complex subunit 4)
- PARD3 (par-3 family cell polarity regulator)
- MED13L (mediator complex subunit 13L)
- PTPN1 (protein tyrosine phosphatase non-receptor type 1)
- ZNF292 (zinc finger protein 292)
- KDM3A (lysine demethylase 3A)
- DST (dystonin)
- EHBP1 (EH domain binding protein 1)
- RPS3 (ribosomal protein S3)
- FMNL2 (formin like 2)
- RLF (RLF zinc finger)
- ARID1B (AT-rich interaction domain 1B)
- OGA (O-GlcNAcase)
- ANKRD28 (ankyrin repeat domain 28)
- HNRNPA2B1 (heterogeneous nuclear ribonucleoprotein A2/B1)

Decreased expression (100):
- GAPDH (glyceraldehyde-3-phosphate dehydrogenase)
- FN1 (fibronectin 1)
- HSPA5 (heat shock protein family A (Hsp70) member 5)
- AKAP12 (A-kinase anchoring protein 12)
- LDHA (lactate dehydrogenase A)
- STC1 (stanniocalcin 1)
- AHNAK (AHNAK nucleoprotein)
- PGK1 (phosphoglycerate kinase 1)
- PKM (pyruvate kinase M1/2)
- CCNI (cyclin I)
- MAP4 (microtubule associated protein 4)
- SERPINE1 (serpin family E member 1)
- UBC (ubiquitin C)
- VIM (vimentin)
- B2M (beta-2-microglobulin)
- NAV1 (neuron navigator 1)
- SETD5 (SET domain containing 5)
- MMP1 (matrix metallopeptidase 1)
- SMYD3 (SET and MYND domain containing 3)
- IGFBP3 (insulin like growth factor binding protein 3)
- AKT3 (AKT serine/threonine kinase 3)
- AGAP1 (ArfGAP with GTPase domain, ankyrin repeat and PH domain 1)
- HMGA2 (high mobility group AT-hook 2)
- PTMA (prothymosin alpha)
- MON2 (MON2 regulator of endosome-to-Golgi trafficking)
- HSP90B1 (heat shock protein 90 beta family member 1)
- LRRFIP1 (LRR binding FLII interacting protein 1)
- NF1 (neurofibromin 1)
- SLC38A1 (solute carrier family 38 member 1)
- HLA-B (major histocompatibility complex, class I, B)
- LAMB3 (laminin subunit beta 3)
- TMSB10 (thymosin beta 10)
- RNF213 (ring finger protein 213)
- ERO1A (endoplasmic reticulum oxidoreductase 1 alpha)
- RPL11 (ribosomal protein L11)
- LOXL2 (lysyl oxidase like 2)
- SEC62 (SEC62 preprotein translocation factor)
- MYH9 (myosin heavy chain 9)
- MDM2 (MDM2 proto-oncogene)
- FTH1 (ferritin heavy chain 1)
- PLOD2 (procollagen-lysine,2-oxoglutarate 5-dioxygenase 2)
- OSMR (oncostatin M receptor)
- PPP2R2A (protein phosphatase 2 regulatory subunit Balpha)
- TIMP3 (TIMP metallopeptidase inhibitor 3)
- S100A9 (S100 calcium binding protein A9)
- PALM2AKAP2 (PALM2 and AKAP2 fusion)
- SP100 (SP100 nuclear body protein)
- TOR1AIP2 (torsin 1A interacting protein 2)
- TAOK3 (TAO kinase 3)
- TNKS (tankyrase)
- FTL (ferritin light chain)
- MAML2 (mastermind like transcriptional coactivator 2)
- BHLHE40 (basic helix-loop-helix family member e40)
- RSL24D1 (ribosomal L24 domain containing 1)
- LMNA (lamin A/C)
- MAP1B (microtubule associated protein 1B)
- CLTC (clathrin heavy chain)
- CANX (calnexin)
- SNX14 (sorting nexin 14)
- ADAM10 (ADAM metallopeptidase domain 10)
- HERC4 (HECT and RLD domain containing E3 ubiquitin protein ligase 4)
- MX2 (MX dynamin like GTPase 2)
- COL5A2 (collagen type V alpha 2 chain)
- ASPH (aspartate beta-hydroxylase)
- BRIP1 (BRCA1 interacting DNA helicase 1)
- MAP3K2 (mitogen-activated protein kinase kinase kinase 2)
- TRIP12 (thyroid hormone receptor interactor 12)
- RTN4 (reticulon 4)
- MYOF (myoferlin)
- NDRG1 (N-myc downstream regulated 1)
- PRELID2 (PRELI domain containing 2)
- LOC112694756 (uncharaterized LOC112694756)
- VEGFA (vascular endothelial growth factor A)
- ANXA2 (annexin A2)
- S100A6 (S100 calcium binding protein A6)
- ANO6 (anoctamin 6)
- SRRM2 (serine/arginine repetitive matrix 2)
- ERCC6L2 (ERCC excision repair 6 like 2)
- MDGA2 (MAM domain containing glycosylphosphatidylinositol anchor 2)
- NFAT5 (nuclear factor of activated T cells 5)
- NSD2 (nuclear receptor binding SET domain protein 2)
- IGFBP5 (insulin like growth factor binding protein 5)
- HSP90AB1 (heat shock protein 90 alpha family class B member 1)
- KMT2E (lysine methyltransferase 2E (inactive))
- FRMD4A (FERM domain containing 4A)
- MAGI2 (membrane associated guanylate kinase, WW and PDZ domain containing 2)
- MACF1 (microtubule actin crosslinking factor 1)
- EIF4G3 (eukaryotic translation initiation factor 4 gamma 3)
- FLNB (filamin B)
- PPP2R5E (protein phosphatase 2 regulatory subunit B'epsilon)
- ITPR1 (inositol 1,4,5-trisphosphate receptor type 1)
- KDM5B (lysine demethylase 5B)
- GSK3B (glycogen synthase kinase 3 beta)
- CARD16 (caspase recruitment domain family member 16)
- ENO1 (enolase 1)
- PTGS2 (prostaglandin-endoperoxide synthase 2)
- RPS6KC1 (ribosomal protein S6 kinase C1)
- NPAS2 (neuronal PAS domain protein 2)
- RPL13A (ribosomal protein L13a)
- ZBTB20 (zinc finger and BTB domain containing 20)
